LJP006 HS578T 24H-mitoxantrone-3.33
Homo sapiens, Enrichr library LINCS L1000 Chem Pert

Set type: genes differentially expressed after treatment with a drug or compound
Resource: https://clue.io/

Up-regulated or higher (151):
ADH1B, ADI1, ADIRF, AIDA, AIF1, AMFR, AQP1, AQP9, ASPN, ASRGL1, ATP10B, BBLN, BLNK, C4BPA, C7, CD300A, CD36, CD46, CD9, CFB, CHN2, CILP, CLC, CLEC7A, COBLL1,
COL10A1, COL11A1, COL4A5, COMP, CP, CREBL2, CTSO, CTSV, CXADR, CXCL10, CXCL14, CYB5B, CYB5R1, CYBB, DHRS2, EGFL6, EIF5A, EPB41L4B, EPHX1, ERBB4, EXPH5, F13A1, FABP4, FAM149A, FBLN1,
FCER1G, FCGR3B, FGL2, FHL1, FKBP14, FOSB, FPR1, FRY, G0S2, GDE1, GNAI1, GPM6A, GUCY1A1, GUK1, HOXD1, HRG, IDS, IFI6, IFIT1, IFITM1, IL13RA2, ISG15, ITM2C, KCNS3, KIF5C,
KNG1, KRT20, LAMP3, LRRC15, LTBP1, MAOA, MBP, MCUR1, MEF2C, METTL5, MFAP3L, MFAP5, MGST3, MXRA5, MYO5C, NCF2, NINJ2, NMU, NTS, NYNRIN, OVGP1, P4HA1, PCK1, PCSK6, PDE9A,
PECAM1, PGGHG, PLA2G2A, PLAT, PLLP, PPT1, PRKAR2B, PRKCI, PRKCQ, PTGDS, PTGS1, R3HDM4, RABGAP1L, RARRES2, RBP1, REC8, RNF130, RRAGD, RSAD2, S100A8, S100A9, SCARB2, SCGB1D2, SCGB2A1, SCNN1A,
SELENOP, SELENOW, SEMA3C, SERPINF1, SERPING1, SFRP4, SPINK1, SPINT1, SPINT2, SPON1, SRD5A1, SYNGR2, TCTN1, TFAP2B, THY1, TMEM14B, TP53TG1, TSPAN13, TSPAN7, TUSC3, TYROBP, VAV3, VNN1, WLS, XAF1,
XIST

Down-regulated or lower (115):
- STATH (statherin)
- GABRP (gamma-aminobutyric acid type A receptor subunit pi)
- HOXA5 (homeobox A5)
- TOP2A (DNA topoisomerase II alpha)
- NET1 (neuroepithelial cell transforming 1)
- MAFF (MAF bZIP transcription factor F)
- CDC42EP4 (CDC42 effector protein 4)
- KAT6A (lysine acetyltransferase 6A)
- SRGN (serglycin)
- DNAJA1 (DnaJ heat shock protein family (Hsp40) member A1)
- TRAM2 (translocation associated membrane protein 2)
- CDK7 (cyclin dependent kinase 7)
- KIF2C (kinesin family member 2C)
- IER3 (immediate early response 3)
- TUBB3 (tubulin beta 3 class III)
- CDC20 (cell division cycle 20)
- TXLNA (taxilin alpha)
- FOSL1 (FOS like 1, AP-1 transcription factor subunit)
- PLK1 (polo like kinase 1)
- CALML3 (calmodulin like 3)
- SERPINB5 (serpin family B member 5)
- NELL2 (neural EGFL like 2)
- COL9A3 (collagen type IX alpha 3 chain)
- VAPB (VAMP associated protein B and C)
- PRKCA (protein kinase C alpha)
- WEE1 (WEE1 G2 checkpoint kinase)
- HSPH1 (heat shock protein family H (Hsp110) member 1)
- HSPA5 (heat shock protein family A (Hsp70) member 5)
- BTG1 (BTG anti-proliferation factor 1)
- HSPA1A (heat shock protein family A (Hsp70) member 1A)
- PHLDA1 (pleckstrin homology like domain family A member 1)
- JCHAIN (joining chain of multimeric IgA and IgM)
- TIMM9 (translocase of inner mitochondrial membrane 9)
- OLFML2A (olfactomedin like 2A)
- MARCKSL1 (MARCKS like 1)
- CCNA2 (cyclin A2)
- SOX9 (SRY-box transcription factor 9)
- HES1 (hes family bHLH transcription factor 1)
- BAG3 (BAG cochaperone 3)
- RNMT (RNA guanine-7 methyltransferase)
- CYP1B1 (cytochrome P450 family 1 subfamily B member 1)
- ZIC1 (Zic family zinc finger 1)
- VEGFA (vascular endothelial growth factor A)
- SMAD3 (SMAD family member 3)
- HLA-B (major histocompatibility complex, class I, B)
- IGKV1-5 (immunoglobulin kappa variable 1-5)
- PLPP3 (phospholipid phosphatase 3)
- ASPM (assembly factor for spindle microtubules)
- KRT14 (keratin 14)
- TGFBR2 (transforming growth factor beta receptor 2)
- MYBL1 (MYB proto-oncogene like 1)
- LTF (lactotransferrin)
- ADM (adrenomedullin)
- NOSIP (nitric oxide synthase interacting protein)
- AKR1B10 (aldo-keto reductase family 1 member B10)
- PLIN2 (perilipin 2)
- KRT6B (keratin 6B)
- ID2 (inhibitor of DNA binding 2)
- MGP (matrix Gla protein)
- ABCF3 (ATP binding cassette subfamily F member 3)
- DDIT4 (DNA damage inducible transcript 4)
- ZNF217 (zinc finger protein 217)
- RRS1 (regulator of ribosome synthesis 1)
- ADAMTS5 (ADAM metallopeptidase with thrombospondin type 1 motif 5)
- HMOX1 (heme oxygenase 1)
- NDC80 (NDC80 kinetochore complex component)
- IGKV4-1 (immunoglobulin kappa variable 4-1)
- TIPARP (TCDD inducible poly(ADP-ribose) polymerase)
- TUBB (tubulin beta class I)
- CHERP (calcium homeostasis endoplasmic reticulum protein)
- RSRP1 (arginine and serine rich protein 1)
- KANK1 (KN motif and ankyrin repeat domains 1)
- DUSP5 (dual specificity phosphatase 5)
- PEX11A (peroxisomal biogenesis factor 11 alpha)
- CENPF (centromere protein F)
- NFIL3 (nuclear factor, interleukin 3 regulated)
- KEAP1 (kelch like ECH associated protein 1)
- TM4SF1 (transmembrane 4 L six family member 1)
- MAT2A (methionine adenosyltransferase 2A)
- CALML5 (calmodulin like 5)
- TOP1 (DNA topoisomerase I)
- MYC (MYC proto-oncogene, bHLH transcription factor)
- ARHGEF2 (Rho/Rac guanine nucleotide exchange factor 2)
- FZD7 (frizzled class receptor 7)
- KRT15 (keratin 15)
- HSPA8 (heat shock protein family A (Hsp70) member 8)
- ID1 (inhibitor of DNA binding 1)
- GAS1 (growth arrest specific 1)
- GLOD4 (glyoxalase domain containing 4)
- SECISBP2L (SECIS binding protein 2 like)
- CBLB (Cbl proto-oncogene B)
- MSMB (microseminoprotein beta)
- MKI67 (marker of proliferation Ki-67)
- DNAJB1 (DnaJ heat shock protein family (Hsp40) member B1)
- TOMM70 (translocase of outer mitochondrial membrane 70)
- SCAND1 (SCAN domain containing 1)
- HNRNPA1 (heterogeneous nuclear ribonucleoprotein A1)
- KIF20A (kinesin family member 20A)
- RRM2 (ribonucleotide reductase regulatory subunit M2)
- CD24 (CD24 molecule)
- WNT5A (Wnt family member 5A)
- EXOSC4 (exosome component 4)
- TUBA4A (tubulin alpha 4a)
- ELOVL2 (ELOVL fatty acid elongase 2)
- XBP1 (X-box binding protein 1)
- POU2AF1 (POU class 2 homeobox associating factor 1)
- GRB10 (growth factor receptor bound protein 10)
- GADD45B (growth arrest and DNA damage inducible beta)
- CEBPB (CCAAT enhancer binding protein beta)
- PIK3R1 (phosphoinositide-3-kinase regulatory subunit 1)
- TCN1 (transcobalamin 1)
- TPX2 (TPX2 microtubule nucleation factor)
- ALDH3A1 (aldehyde dehydrogenase 3 family member A1)
- AURKA (aurora kinase A)
- STC2 (stanniocalcin 2)
